CCNE2
Homo sapiens, Harmonizome dataset CM4AI KOLF21J CRISPRi Gene Perturbation Atlas

cyclin E2. The protein encoded by this gene belongs to the highly conserved cyclin family, whose members are characterized by a dramatic periodicity in protein abundance through the cell cycle. Cyclins function as regulators of CDK kinases. Different cyclins exhibit distinct expression and degradation patterns which contribute to the temporal coordination of each mitotic event. This cyclin forms a complex with and functions as a regulatory subunit of CDK2. This cyclin has been shown to specifically interact with CIP/KIP family of CDK inhibitors, and plays a role in cell cycle G1/S transition. The expression of this gene peaks at the G1-S phase and exhibits a pattern of tissue specificity distinct from that of cyclin E1. A significantly increased expression level of this gene was observed in tumor-derived cells. [provided by RefSeq, Jul 2008] (NCBI Entrez Gene Database, 9134)

Set type: gene perturbation
Association: gene-gene perturbation associations by differential expression of gene A following perturbation of gene B
Measurement: gene expression by RNA-seq

Increased expression (235):
WEE2, SLC4A9, TM4SF20, RASSF10, AZGP1, CDKN2B, MEI1, BATF, ASB17, SSTR4, SYDE1, PLIN4, SCN2B, TMEM212, FOLR1, COL20A1, PDE6C, NYAP2, FAM167B, FAM180A, MS4A4E, GPR52, GPR26, SLC23A1, BIRC3,
OR2B11, AIPL1, MYLK, PRR22, CFAP54, EPHB3, GRM6, GRM8, NPR3, ATP1A1, TRPC5OS, ADH6, SFTPB, DEFB124, LCN12, LCN15, UBA7, KCNE2, SETSIP, MUC20, BFSP2, GALP, NRN1, ZC3H11C, MGAM,
SPRR2A, PKD2L1, TMPRSS6, OR1C1, MYPN, RAB36, FCMR, LY6K, SCEL, CLDN16, CES4A, EXOC1L, LOC124903372, CFAP141, DNAI7, LORICRIN, MAP3K21, SQOR, PHF24, GOLGA6L7, TBX10, PRG3, MOV10L1, MSX1, SLC22A25,
ESM1, ERVFRD-1, PTGDR2, CLDN9, ZFP28, PTPRH, RAB44, SPATA31H1, ZIC4, CACNA1S, BEST3, DDTL, OPN5, S100G, TMEM179, OR2L2, TLR8, IL5, SIM2, ACTL10, CST1, DRD2, CEACAM16, HSPB7, MUC13,
FNDC8, TCF21, CYP26B1, EGR2, KLK3, FCRLB, ANKRD33, SIGLEC11, PRAM1, PRSS38, CTSF, BCL2L15, EMP1, HCAR1, CPM, MAP3K19, CNTF, MR1, ABCG8, CCL24, GFI1B, MKRN3, BPIFB1, PRM1, CCDC154,
SPTBN5, TP53AIP1, CALHM1, ZNHIT1, SULT2A1, ESAM, CARD6, NUTM2D, ALLC, TMPRSS12, PADI1, LMX1B, ANXA8, SFTA2, SLC38A11, NTNG2, OPN1LW, TTC24, SRD5A2, DKK2, PASD1, CLEC2A, BHLHA15, MZB1, ITGAL,
BIN2, KCNH3, PIK3R6, KCNA2, EPX, SCN3A, GAS2L2, AMER2, ADGRF5, SLITRK1, WNT10B, TYR, LAMP5, RNF224, FITM1, CCNA1, PTAFR, HES4, MCF2L2, HAO2, PUS10, WDFY3, KCTD3, RNF145, EP300,
TEAD4, KPTN, C18orf32, MED8, ZC2HC1C, XPO5, CCDC91, DNAJC24, ZNF24, MYC, L1TD1, NDEL1, AHDC1, HAUS1, CNOT4, SDE2, PCDHGA12, PITX2, DGAT2L6, PABPC1L2B, RAB39B, STUM, EXOSC1, FRMD5, DDX11,
CCDC59, ZNF106, WIPI1, USP5, NDUFB6, TMEM267, ZNF615, ASNS, SDF2L1, RASGEF1A, EDEM3, NOP2, SUOX, MATCAP1, EXOSC8, COG3, TOR3A, PGF, UBXN2B, SMYD3, RUSC1, TRAF3IP2, SEC61G, NUP210, FBXO28,
DEDD, DRAM2, C13orf42, LEKR1, MEOX2, FZD4, PADI2, COPS9, CRTC3, RPS21

Decreased expression (118):
- SYT15B (synaptotagmin 15B)
- GPR75 (G protein-coupled receptor 75)
- RAB9B (RAB9B, member RAS oncogene family)
- NPPC (natriuretic peptide C)
- EGFL6 (EGF like domain multiple 6)
- TTC21A (tetratricopeptide repeat domain 21A)
- OSGIN1 (oxidative stress induced growth inhibitor 1)
- AADACL3 (arylacetamide deacetylase like 3)
- TASOR2 (transcription activation suppressor family member 2)
- HSBP1L1 (heat shock factor binding protein 1 like 1)
- RGPD3 (RANBP2 like and GRIP domain containing 3)
- GNRH1 (gonadotropin releasing hormone 1)
- LGALS9 (galectin 9)
- ADAM33 (ADAM metallopeptidase domain 33)
- LTBP2 (latent transforming growth factor beta binding protein 2)
- ABHD15 (abhydrolase domain containing 15)
- PNPLA1 (patatin like domain 1, omega-hydroxyceramide transacylase)
- SPMIP3 (sperm microtubule inner protein 3)
- C17orf113 (chromosome 17 open reading frame 113)
- IHO1 (interactor of HORMAD1 1)
- LYSET (lysosomal enzyme trafficking factor)
- STING1 (stimulator of interferon response cGAMP interactor 1)
- SPATS1 (spermatogenesis associated serine rich 1)
- SOHLH2 (spermatogenesis and oogenesis specific basic helix-loop-helix 2)
- FMO3 (flavin containing dimethylaniline monoxygenase 3)
- PLCZ1 (phospholipase C zeta 1)
- F11R (F11 receptor)
- TRPA1 (transient receptor potential cation channel subfamily A member 1)
- ZBTB20 (zinc finger and BTB domain containing 20)
- HNF1B (HNF1 homeobox B)
- METTL24 (methyltransferase like 24)
- POTEJ (POTE ankyrin domain family member J)
- SLC52A1 (solute carrier family 52 member 1)
- RELN (reelin)
- KLF1 (KLF transcription factor 1)
- ATP10B (ATPase phospholipid transporting 10B (putative))
- ATAD1 (ATPase family AAA domain containing 1)
- STBD1 (starch binding domain 1)
- KCMF1 (potassium channel modulatory factor 1)
- STRC (stereocilin)
- CHRFAM7A (CHRNA7 (exons 5-10) and FAM7A (exons A-E) fusion)
- S100Z (S100 calcium binding protein Z)
- SPEF1 (sperm flagellar and cilia associated 1)
- POU3F2 (POU class 3 homeobox 2)
- SERPINA5 (serpin family A member 5)
- THAP1 (THAP domain containing 1)
- RPL9 (ribosomal protein L9)
- SPOPL (speckle type BTB/POZ protein like)
- TRDN (triadin)
- FGF8 (fibroblast growth factor 8)
- AP2S1 (adaptor related protein complex 2 subunit sigma 1)
- DNAJB1 (DnaJ heat shock protein family (Hsp40) member B1)
- LIG4 (DNA ligase 4)
- MIIP (migration and invasion inhibitory protein)
- DHRS4L2 (dehydrogenase/reductase 4 like 2)
- LRRTM1 (leucine rich repeat transmembrane neuronal 1)
- ATP8B4 (ATPase phospholipid transporting 8B4 (putative))
- RAI14 (retinoic acid induced 14)
- RPP14 (ribonuclease P/MRP subunit p14)
- C1orf35 (chromosome 1 open reading frame 35)
- INPP5J (inositol polyphosphate-5-phosphatase J)
- PGP (phosphoglycolate phosphatase)
- KCNK10 (potassium two pore domain channel subfamily K member 10)
- SAXO4 (stabilizer of axonemal microtubules 4)
- ALDOA (aldolase, fructose-bisphosphate A)
- TTL (tubulin tyrosine ligase)
- KLHDC8B (kelch domain containing 8B)
- YPEL5 (yippee like 5)
- TENT5C (terminal nucleotidyltransferase 5C)
- SMARCD1 (SWI/SNF related BAF chromatin remodeling complex subunit D1)
- MYLK4 (myosin light chain kinase family member 4)
- MARCHF3 (membrane associated ring-CH-type finger 3)
- FCHO2 (FCH and mu domain containing endocytic adaptor 2)
- ACP1 (acid phosphatase 1)
- MAT2A (methionine adenosyltransferase 2A)
- GPRASP1 (G protein-coupled receptor associated sorting protein 1)
- TMSB15B (thymosin beta 15B)
- HMX2 (H6 family homeobox 2)
- PDIA5 (protein disulfide isomerase family A member 5)
- RPS21-DT (RPS21 divergent transcript)
- TP53TG5 (TP53 target 5)
- DENR (density regulated re-initiation and release factor)
- MAPK3 (mitogen-activated protein kinase 3)
- ABL2 (ABL proto-oncogene 2, non-receptor tyrosine kinase)
- KBTBD6 (kelch repeat and BTB domain containing 6)
- SCYL3 (SCY1 like pseudokinase 3)
- ATP23 (ATP23 metallopeptidase and ATP synthase assembly factor homolog)
- RBM20 (RNA binding motif protein 20)
- FIS1 (fission, mitochondrial 1)
- CHGA (chromogranin A)
- RUNDC3A (RUN domain containing 3A)
- AATF (apoptosis antagonizing transcription factor)
- CPAP (centrosome assembly and centriole elongation protein)
- SLC9A1 (solute carrier family 9 member A1)
- MCEE (methylmalonyl-CoA epimerase)
- CIAO3 (cytosolic iron-sulfur assembly component 3)
- FAM151B (family with sequence similarity 151 member B)
- ATG4D (autophagy related 4D cysteine peptidase)
- FRG1 (FSHD region gene 1)
- LRRN2 (leucine rich repeat neuronal 2)
- KCTD6 (potassium channel tetramerization domain containing 6)
- PFKP (phosphofructokinase, platelet)
- PSMD7 (proteasome 26S subunit, non-ATPase 7)
- ATF1 (activating transcription factor 1)
- CMTM1 (CKLF like MARVEL transmembrane domain containing 1)
- FLACC1 (flagellum associated containing coiled-coil domains 1)
- HCST (hematopoietic cell signal transducer)
- STX19 (syntaxin 19)
- ACER2 (alkaline ceramidase 2)
- ADORA1 (adenosine A1 receptor)
- METTL16 (methyltransferase 16, RNA N6-adenosine)
- ABCC4 (ATP binding cassette subfamily C member 4 (PEL blood group))
- SLC35D1 (solute carrier family 35 member D1)
- PRKCA (protein kinase C alpha)
- CCNH (cyclin H)
- JAK2 (Janus kinase 2)
- OSBPL7 (oxysterol binding protein like 7)
- TAF1C (TATA-box binding protein associated factor, RNA polymerase I subunit C)
